Gene list: STK11 knockdown 96h HT29
Species: Homo sapiens
Database: Enrichr library L1000 Kinase and GPCR Perturbations
Set type: genes differentially expressed after knockdown, knockout, mutation or overexpression of the named gene
Resource: https://clue.io/

Up-regulated or higher (300):
AAK1, AASS, ABCB11, ABCG5, ABHD6, ACSL6, ADAM3A, ADCY10, ADORA1, AGPAT1, AKIRIN2-AS1, AMFR, ANKMY1, ANO2, AOC2, AOC4P, AP4E1, APLP1, APOE, ARHGEF17, ARID4B, ASAP1-IT1, ASB1, ATF5, BMP8A,
BOK, BRSK2, BRWD1, BSN, C5AR2, C8orf44, CABYR, CADM3, CAMK2B, CCDC30, CCDC33, CCL16, CCR6, CCT8, CCT8L2, CD226, CD5L, CDK13, CEBPB, CEP97, CHPF, CLK3, CMKLR2, CNOT2, COA7,
COX10, CPLX2, CPN2, CPS1-IT1, CRELD2, CRYBA1, CT62, CYLC1, CYP2C9, CYP3A4, CYP3A43, DCAF13, DCP1A, DDX49, DNAJB12, DPH5, DR1, DUT, DYM, DYRK1A, EBNA1BP2, EDA, EFCAB6, ELAC2, EPOR,
ERBB3, EXOC6B, EXOSC1, FABP2, FAM186A, FASTKD4, FBXO22, FUT9, GABRR1, GARNL3, GART, GDNF, GET1, GK2, GLP1R, GLP2R, GLRA1, GNAO1, GNL3LP1, GP6, GPR85, GRB10, GRIN2C, H2AC15, H2BC14,
H2BC3, H4C13, HERC4, HEXA-AS1, HIF3A, HPCA, HRH4, HRK, HSD17B10, HTR2C, HUNK, HUWE1, HYDIN, ID2B, IFNA14, IGSF9B, INVS, IQSEC2, ITGB4, IVD, KCNA4, KCNG1, KCNIP2, KDM4A, KIAA1549L,
KIAA1661, KLF8, KLRA1P, KNL1, KRT38, KRTAP4-7, LARGE1, LGALS4, LINC00837, LINC01711, LMAN2, LOC100130741, LOC100134713, LOC100294145, LOC145678, LOC157562, LOC646934, LPAR4, LRRC37BP1, MAD2L1BP, MBNL3, MC1R, MDM2, METTL2B, MIA2,
MINAR1, MIR600HG, MMACHC, MNX1, MORC1, MS4A5, MTF2, MTHFD2, MTOR, MTSS2, MYCNOS, MYT1, NCDN, NECTIN1, NF1, NIN, NOP14-AS1, NOX5, NPC1, NPHP1, NPR2, NR1I2, NRF1, NRXN3, NUDT7,
NUFIP1, ONECUT1, ONECUT2, OPRPN, OR12D2, OR1A1, OR2B2, OR2H2, OTUD7B, PCDH11X, PCDH11Y, PCDHB1, PCLO, PDE4DIP, PDPK1, PHAF1, PHF20L1, PHYHIP, PI4KB, PIK3C3, PIK3R4, PKNOX2, PNLIPRP2, POFUT2, POP1,
PPIAL4A, PPP2R5A, PRDM10, PRICKLE3, PRKAG2, PRKCA, PRO2012, PSG2, PWP2, QPCTL, RAD54L2, RARS2, RAVER2, RBM26, RBM6, REPS1, RGR, RPL32, RPL37, RPL7A, RPLP1, RPS14, RPS27, RRH, RRP1B,
RRP8, RXRB, RYR2, S100A5, SCARB1, SCIN, SCLY, SCN2B, SCN4A, SCN7A, SCN9A, SEMA4G, SETD4, SHANK2, SIGLEC6, SLC15A1, SLC17A2, SLC1A6, SLC66A1, SLC6A2, SMIM2, SNRNP200, SNW1, SORBS1, SP3P,
SPACA1, SPTA1, SRPX2, ST6GALNAC2, STAMBPL1, STIM1, SYCE1L, SYF2, TACR1, TAOK2, TAPT1, TAS2R8, TBC1D22B, TBX10, TBX2, TCP10L3, TEX12, TEX41, THNSL1, TIGD6, TIMM8A, TMC7, TMEM238L, TNKS, TNS1,
TPT1P8, TRAPPC10, TRIM3, TRPC3, TSC22D3, TTLL4, TTTY2, ULBP1, UNC93A, URB1, USP7, VSX1, WAPL, WDR74, WNT8B, WRNIP1, YIPF4, YY2, ZCCHC14, ZIC4, ZNF234, ZNF235, ZNF3, ZNF480, ZNF500

Down-regulated or lower (300):
AANAT ACAP2 ACOT9 ACOX3 ACTR8 ADAM22 ADPRH ADRB1 AGAP2 AGRP ALAD ALX3 ANGPT4 APAF1 ARHGAP28 ARHGAP4 ARR3 ASMTL-AS1 ATP11A ATP2C1 AVPR1A BAIAP3 BCL2 BUD31 C14ORF56
C3orf36 CALM2 CBL CCDC134 CD300C CD5 CDC25B CDK2 CDKN2A-AS1 CDKN2D CDX4 CEACAM3 CEACAM4 CEP135 CEP250 CFAP74 CGGBP1 CHAF1B CHRM5 CHRNA4 CHRNA6 CHRNB1 CLUL1 CNDP2 CNTNAP3B
COPB2 COQ7 CPLANE2 CSRP1 CTNNAL1 CYTH4 DEFB126 DENND1C DENND4C DHRS12 DOCK5 DOP1A DOP1B E2F1 ECH1 EEF1AKMT2 ELP6 EMC9 EMILIN2 EPB41L4A EPM2A ERC1 ETV3 EVC EZH2
FAM20B FAM215A FAM76A FANCA FCGR1A FGF6 FN3K FOXL1 FOXM1 FRK FSHR GATA2 GDF9 GFOD2 GJA8 GNAT3 GNS GPR25 GPR68 GPX5 GRTP1 GTF2A2 H1-1 H2AZ1 H6PD
HBQ1 HCG4B HCG9 HECW1 HES2 HFE HNF1A HOXD12 HPS1 HS3ST3B1 HSD17B11 IARS2 ICAM1 IGHG1 IL12RB2 IL17RA IL19 IL3 INSRR IRAK4 IRS4 JAK2 JMJD7 JPT2 KANSL3
KCNB2 KCNQ3 KCNQ4 KIAA0319L KIAA1654 KLHL28 KLK14 KMT2D KRT19P2 KRT84 KRTAP5-9 KSR1 LBR LGALS8 LIG1 LILRA2 LILRA6 LILRB1 LIMD2 LINC01587 LMTK2 LOC100287590 LOC100507284 LTB4R MALT1
MAPK8IP1 MAPKAPK5-AS1 MATN1 MC3R MINDY3 MIP MMP27 MOS MRTFA MS4A2 MSH6 MTRF1L MYH15 NAGA NAGK NAGLU NCAPH2 NEUROD4 NEUROG1 NFRKB NFX1 NPAP1 NRL OCLM OPN1SW
OPRL1 OR1F2P OR2S2 OR7A5 OSBPL7 OSGEPL1 PAFAH1B3 PARD6B PAX9 PCDHA10 PCDHA2 PCDHA3 PCDHGA11 PCNA PDE6A PDZD7 PFKFB4 PGM3 PHF7 PIDD1 PITX3 PIWIL2 PLA2G6 PLCB2 POLR2A
POLR2L PRDM11 PRDM5 PRX PSIP1 PSMC3IP PSMD2 PSME2 PSPN PTCH2 PVT1 RAB1A RABL6 RAI1 RALGPS1 RAP2A RARA RASSF4 RCVRN RETN RFX1 RGS12 RIN3 RIPK1 RMI1
RNF185 RNPEPL1 RPL27 RPS24 RPS6KB2 RUNX2 RWDD2A SBF1 SCAND2P SCCPDH SEC14L3 SENP5 SFI1 SH3BP2 SHH SIGLEC7 SLC12A4 SLC22A8 SLC24A1 SLC26A1 SLC34A1 SLC35A1 SLC38A12 SLC39A2 SLC49A3
SLC5A2 SLC6A11 SLCO1A2 SMIM8 SNX29P2 SOX1 SPATA6 SPPL2B SSTR1 SSX5 STUB1 STX2 SYCP1 SYNGR3 TBL1Y TBR1 TCERG1 TESK2 TLR6 TMSB10 TNK2 TOLLIP TP53AIP1 TPSD1 TPSG1
TRAPPC9 TRPC2 TRPM8 TSNAXIP1 TSSK1B TTC21B TTC39A TTTY14 TUBGCP2 UBE3B UBOX5 ULK4 VAMP5 VPS8 VWA7 ZBTB14 ZFP30 ZFP37 ZKSCAN1 ZNF280B ZNF292 ZNF44 ZNF549 ZNF613 ZNF770
